# BRD-K98143437_SB 239063_HCC515_24.0_h_10.0_um

Organism: Homo sapiens
Source: Harmonizome dataset LINCS L1000 CMAP Signatures of Differentially Expressed Genes for Small Molecules
Set type: small molecule perturbation
Association: gene-small molecule associations by differential expression of gene following small molecule perturbation
Measurement: gene expression by L1000 assay

Increased expression (46):
- 1060P11.3
- ADIRF (adipogenesis regulatory factor)
- AGR2 (anterior gradient 2, protein disulphide isomerase family member)
- AKAP7 (A-kinase anchoring protein 7)
- AKR1B1 (aldo-keto reductase family 1 member B)
- ALDH1A1 (aldehyde dehydrogenase 1 family member A1)
- ANXA1 (annexin A1)
- APOD (apolipoprotein D)
- AREG (amphiregulin)
- ARHGAP29 (Rho GTPase activating protein 29)
- ATP6V0E2 (ATPase H+ transporting V0 subunit e2)
- BHLHE41 (basic helix-loop-helix family member e41)
- CD4 (CD4 molecule)
- COL4A2 (collagen type IV alpha 2 chain)
- CST3 (cystatin C)
- DEFB1 (defensin beta 1)
- DPP4 (dipeptidyl peptidase 4)
- E2F2 (E2F transcription factor 2)
- EPHX1 (epoxide hydrolase 1)
- EPS8 (EGFR pathway substrate 8, signaling adaptor)
- FOXC1 (forkhead box C1)
- FXYD2 (FXYD domain containing ion transport regulator 2)
- GLDC (glycine decarboxylase)
- GPX3 (glutathione peroxidase 3)
- HS3ST1 (heparan sulfate-glucosamine 3-sulfotransferase 1)
- ID4 (inhibitor of DNA binding 4)
- IGLJ3 (immunoglobulin lambda joining 3)
- KCNJ16 (potassium inwardly rectifying channel subfamily J member 16)
- KRT15 (keratin 15)
- LDHB (lactate dehydrogenase B)
- MYH11 (myosin heavy chain 11)
- NAT1 (N-acetyltransferase 1)
- NR2F2 (nuclear receptor subfamily 2 group F member 2)
- PYGL (glycogen phosphorylase L)
- RPS4Y1 (ribosomal protein S4 Y-linked 1)
- SERPINA3 (serpin family A member 3)
- SLC16A4 (solute carrier family 16 member 4)
- SLC3A1 (solute carrier family 3 member 1)
- SPARC (secreted protein acidic and cysteine rich)
- TACSTD2 (tumor associated calcium signal transducer 2)
- TCN1 (transcobalamin 1)
- TCTA (T cell leukemia translocation altered)
- TGFBR2 (transforming growth factor beta receptor 2)
- TIMP4 (TIMP metallopeptidase inhibitor 4)
- TSC22D3 (TSC22 domain family member 3)
- TXNIP (thioredoxin interacting protein)

Decreased expression (49):
- ACAA2 (acetyl-CoA acyltransferase 2)
- ASS1 (argininosuccinate synthase 1)
- BEX3 (brain expressed X-linked 3)
- CA2 (carbonic anhydrase 2)
- CD55 (CD55 molecule (Cromer blood group))
- CDH11 (cadherin 11)
- CERS6 (ceramide synthase 6)
- CHI3L1 (chitinase 3 like 1)
- COL3A1 (collagen type III alpha 1 chain)
- CREB1 (cAMP responsive element binding protein 1)
- CXCL14 (C-X-C motif chemokine ligand 14)
- CYB5R2 (cytochrome b5 reductase 2)
- ETS1 (ETS proto-oncogene 1, transcription factor)
- FBN2 (fibrillin 2)
- FGFR2 (fibroblast growth factor receptor 2)
- GAL (galanin and GMAP prepropeptide)
- GJA1 (gap junction protein alpha 1)
- GREM1 (gremlin 1, DAN family BMP antagonist)
- HBB (hemoglobin subunit beta)
- HSPA6 (heat shock protein family A (Hsp70) member 6)
- IFITM3 (interferon induced transmembrane protein 3)
- IL13RA2 (interleukin 13 receptor subunit alpha 2)
- MAB21L2 (mab-21 like 2)
- MAN1A1 (mannosidase alpha class 1A member 1)
- MEG3 (maternally expressed 3)
- MFAP2 (microfibril associated protein 2)
- PEG10 (paternally expressed 10)
- PEG3 (paternally expressed 3)
- PLAGL1 (PLAG1 like zinc finger 1)
- PLAT (plasminogen activator, tissue type)
- RGL1 (ral guanine nucleotide dissociation stimulator like 1)
- RGS2 (regulator of G protein signaling 2)
- RGS4 (regulator of G protein signaling 4)
- RGS5 (regulator of G protein signaling 5)
- SAMSN1 (SAM domain, SH3 domain and nuclear localization signals 1)
- SCG5 (secretogranin V)
- SCGB2A1 (secretoglobin family 2A member 1)
- SELENOP (selenoprotein P)
- SERHL2 (serine hydrolase like 2)
- SLC26A3 (solute carrier family 26 member 3)
- SLC2A3 (solute carrier family 2 member 3)
- SLC5A3 (solute carrier family 5 member 3)
- SPARCL1 (SPARC like 1)
- SPRED2 (sprouty related EVH1 domain containing 2)
- SST (somatostatin)
- TMEM158 (transmembrane protein 158)
- TPBG (trophoblast glycoprotein)
- TWIST1 (twist family bHLH transcription factor 1)
- ZFP36L1 (ZFP36 like 1 zinc finger CCCH-type)
